Organism: Homo sapiens
Source: DSigDB
Evidence: expression signature from Connectivity Map microarrays

Down in HL60 cells (1):
LINC00273

Down in MCF7 cells (2):
LINC00273, ZNF652

Up in PC3 cells (8):
- AKR1B1 (aldo-keto reductase family 1 member B)
- APP (amyloid beta precursor protein)
- CYP11B1 (cytochrome P450 family 11 subfamily B member 1)
- CYP17A1 (cytochrome P450 family 17 subfamily A member 1)
- DLK1 (delta like non-canonical Notch ligand 1)
- GSTA1 (glutathione S-transferase alpha 1)
- HSD3B2 (hydroxy-delta-5-steroid dehydrogenase, 3 beta- and steroid delta-isomerase 2)
- STAR (steroidogenic acute regulatory protein)

Compound: thalidomide
